Set: NLS144 Changed Genes In Cerebellum Of S25 HD Mice GSE3248
Species: Mus musculus
Database: Enrichr library HDSigDB Mouse 2021
Study: GSE3248
Set type: gene signatures collected for Huntington's disease research
Resource: https://www.hdinhd.org/

Genes (88):
Acaa2, Actb, Alcam, Atl2, Atp2a2, Atp2a3, Atxn10, B2m, Basp1, Bdnf, Btbd3, C1qa, C1qb, C1qc, Cacna1g, Calb1, Camk4, Casp3, Cbx4, Ccdc28b, Cck, Ccn2, Cd200, Cd53, Cerk,
Cidea, Col18a1, Creg1, Crhr1, Ctss, Ctsz, Doc2b, Eomes, Erp29, Fam107b, Fam117a, Fgf7, Gfap, Gjb6, Grid2, Homer3, Hpcal1, Id2, Igfbp5, Inpp5a, Itpr1, Kcna6, Kcnk2, Kctd12, Lrrn1,
Ly86, Nab2, Nptx1, Nr4a2, Nsg1, Ogn, Patj, Pcp2, Pcp4, Pde9a, Pdia6, Pdpn, Pdxdc1, Pgrmc1, Plekho1, Ppp1r17, Prkcg, Psme1, Rasl11b, Rflnb, Rgs8, Rmdn3, Rnf11, Rnf19b, Ryr1,
Ryr3, Sema7a, Slc1a6, Snrk, Sox11, Sptbn2, Sycp1, Tmem119, Tyrobp, Uchl1, Wtap, Ywhah, Zdhhc14
